Mouse hippocampus 14 months vs 20 months GSE48911 aging:392
Mus musculus, Enrichr library Aging Perturbations from GEO

Study: GSE48911
Set type: genes differentially expressed between older and younger samples
Resource: http://www.ncbi.nlm.nih.gov/geo/

Up-regulated or higher (128):
Rps3a1, Aldoc, LOC100048552, Olig1, Rpl39, Rpl17-ps9, Eif4a2, Morf4l1-ps1, Homer1, Serinc1, Gm8225, Rpl31-ps12, Actb, Cpe, Rpl4, Rpl35a, Uba52, Atp6v0c, BC094435, Gm6788, Rpl37rt, Camk2n1, Mdh1, Meg3, Hbb-b1,
Gm4076, Ndrg4, Snrpn, Cox5b, Rpl13, Slc25a3, Rpl9, Actg1, Dstn, Morf4l1, Rab3a, Nsfl1c, Cst3, Atp5f1b, Rpl17-ps10, Rpl37a, Rps4x, Fam107a, Hspa8, Rps6-ps4, Htra1, Rpl8, Cox6a1, Gm16374, Sgk1,
Gm5805, Rps7, Plp1, Rpl26, Rps15, Tpt1, Rps19, Qdpr, Fth1, Cox4i1, Rps29, Tmsb4x, Snap25, Nme1, Srsf5, Rpl18a, Klf9, Rps27a, Enc1, Rps2, Clu, Ttr, Rpl3, Gapdh, Dpysl2,
Ppia, Rpl7a, Gm13430, Gpm6b, Cox6b1, Atp1b1, Apoe, Nsmf, Snhg11, Eef1a1, GM19558, Calm2, Rpl11, Mdh2, Chgb, Atp5mc3, Prnp, Gpm6a, Mt2, Tuba1a, Nckap1, Malat1, Rplp1, Pfn2, Ubb-ps,
Slc25a4, Hba-a2, Sparcl1, Rps12, Mapre2, Selenop, Rps14, LOC630855, Ubc, Rps23, Rps17, Rps28, Rpl23, Atp5pd, Mbp, 9630010G10Rik, Rpl31-ps17, Rpl13a, Rpl10, Rpl38, Atp5f1c, Tuba1b, Cyc1, Hsp90aa1, Glul,
Cox7a2, Hspa5, Itm2b

Down-regulated or lower (472):
Ncdn, Trnp1, Usp11, Egr1, Igf2, Pfkm, Eif1b, Ttc7b, Trp53i11, Ywhag, Efnb3, Snph, Ndufs3, Septin3, Rap1gds1, Camkv, Septin4, Usp22, Plppr4, Polr2m, Cyp46a1, Gm4596, Pea15a, Nnat, Tomm6,
Tmem151a, Arf3, Hmgn2-ps1, Lonrf2, Dlg3, Fbxl16, Grk2, Ube2n, Set, Mgp, Vegfb, Sqstm1, Sez6l2, Pla2g7, Pip5k1c, Ddn, Lmo4, Cdh2, Kdelr1, Snn, Ptgds, Myo5a, Fads1, Cspg5, Slc24a3,
Cnih2, Psma4, Mast3, Cnp, Map1a, Hmgcs1, Atp1a3, Cep170b, H1f0, Chrm1, Ptprn, Pgm2l1, Atp2b2, Dact3, Pld3, Shank3, Capns1, Prrt1, Eno2, Ndrg3, BC031181, Prkcg, B2m, Zmiz2, Trim3,
Stk25, Wfs1, Mt3, Ctbp1, Abr, Arl8a, Gnai2, Nedd4, Yaf2, Nell2, Arl2bp, Ankrd46, Tspan3, Slc22a17, Igfbp2, Atp6v0d1, Sh3glb2, Srebf2, Pnma8b, Rrp1, Sirpa, Ckmt1, Mink1, Wbp2, Celsr2,
Ly6h, Pygb, Senp3, Lrrc4b, Nfe2l1, Arhgap33, Trf, Slc30a3, Rnf208, Pkm, Kif1a, Flot2, Elovl5, Pcsk1n, Svop, Tmem147, Rnf11, Nalf1, Cacnb3, Ina, Ywhae, Scamp5, Cyfip2, Kcnc2, Syt13,
Sms, Dkk3, Mlc1, Cadm4, Rasgrp1, Nt5dc3, Vcp, Tmem179, Gfap, Epb41l1, Adcy1, Klc1, Nptx1, Itpka, Dbp, Adgrb2, Camta2, Phyhip, Slc25a22, Nudt3, Lrp11, Pcdhga10, Pcp4, Rpl22, Rraga,
Cfl1, Actr3, Slitrk5, Camk2a, Apbb1, Atp6v0a1, Hnrnpa0, Ppm1g, Megf8, Bsn, Prmt8, Dbn1, Chd3, Pcbp1, Prickle2, Tle5, Lsamp, Rab5c, Mapk8ip1, Prkce, Arid1a, Nmnat2, Pafah1b1, Actl6b, Pdap1,
Cdk5r1, Gaa, Kctd17, Ap1b1, Fasn, Ubqln4, Brsk1, Hdac5, Drap1, Abhd17c, Sptbn2, Icam5, Mrtfa, Clstn3, Ssbp4, Prrc2a, Bex1, Atp6v1g2, Tmem59l, Nptxr, Dnm1, Pacsin1, Nrgn, Arhgdia, Npdc1,
Septin5, Strn4, Papss1, Fto, Rasgef1a, Olfm1, Ttyh1, Ttc9b, Palm, GM19420, Scd2, Selenow, Fabp5, Hsp90ab1, Chtop, Dlg4, Gpr137, Spock2, Sst, Arf5, Ctsd, Sv2b, Rasl10b, Eno1b, Lrrc58,
Eef2, Epn1, ADSS, Rph3a, Podxl2, Clip3, Cplx2, Pfkl, L1cam, Camta1, Rcn2, Caly, Aamp, Faim2, Ak5, Tecr, Fam131a, Gstm5, Astn1, Stmn2, Ccni, Grin1, Syn2, Dctn2, Sv2a,
Scn1b, Gpr162, Sptan1, Scaf1, Tafa5, Klc2, Emc10, Eef1a2, Slc4a2, Eid2, C1qtnf4, Fgf13, Pagr1a, Slc24a2, Neurod6, Ap2m1, Tppp, Map7d1, Atxn7l3, Psmb7, Dlgap3, Fus, Ehmt2, Slc25a23, Zcchc18,
Rad23b, R3hdm4, Hap1, Mmp17, Mapt, Rnu7, Sowaha, Csde1, 2310022B05Rik, Alg2, Tmbim6, Cbx6, Unc5a, Camk2n2, Reep5, Ctxn1, Ubl7, Tmcc2, Tubb4a, Pfn1, Actr3b, Phyhipl, Coro2b, Susd4, Itpr1,
Necab2, Ptk2b, Iscu, Ank, Hivep2, Gabarap, Jund, Adgrl1, Efr3a, Hk1, Flywch1, Nefl, Git1, Prkar1b, Ehd3, S1pr1, Rimbp2, Apba1, Prpf8, Pum2, Cic, Mal2, Lamp1, Eid1, Mapk8ip3,
Ptov1, Atg9a, Carm1, Aplp2, Tmem132a, Magee1, Vgf, Rabac1, Pdxp, Gnb2, Rnf44, Slc39a7, Ap2a1, Gm3150, Wdr1, Jph4, Tspan5, Aatk, Maged1, Dtx3, Lingo1, Grina, Chd5, Trim32, Igfbp4,
Shisa4, Syn1, Sncb, Psap, Mtch1, R3hdm2, Synpr, Sez6l, Tmem130, Vamp2, Spryd3, Bri3, Usp46, Mag, Copg1, Vstm2l, Rad21, Ldhb, Gucy1b1, Atp9a, Kifc2, Cdh11, Rtl8a, Galnt16, Chmp1a, Map1lc3a,
Pitpna, Gm12191, Phpt1, Stxbp1, Slitrk1, H3f5, Daam1, Iqsec3, Ei24, Sult4a1, Hras, Atp6v0b, Ttyh3, Crmp1, Gm3579, Kcnab2, Psd, Cend1, Mapk3, Mapre3, Slc6a20a, Sgta, Ypel3, Ctdnep1, Ddx3x,
Atp6v1a, Ctsb, Ipo13, Ncald, Arf4, Sbf1, Pnkd, Khdrbs3, Gpr37l1, Tusc3, Mpped1, Syp, Wasf1, Bhlhe22, Mras, Pltp, Ski, Calr, Tbc1d10b, Cx3cl1, Fkbp8, Rab11a, Pllp, Scamp1, Atp1a1,
Uqcrc1, Mlf2, Plppr2, Mid1ip1, Retreg2, Atp1b2, Rogdi, Sptbn4, Map4, Gabbr1, Sparc, Elmod1, Clstn1, Scn3b, GM19550, Rhob, Ptms, Rpl28, Atp1a2, Sdhc, Pde1b, Igsf8, Cracdl, B3GNT1, Timp2,
Fbxo2, Camk2g, Arpc4, Slc17a7, Asphd2, Smarcc2, Add1, Grik5, Aplp1, C030034E14Rik, Gabra5, Nlgn2, Zfp365, Cpne6, Cpeb4, Rgs7bp, Mrfap1, Pdk2, Chst1, Thy1, GM3601
